Organism: Homo sapiens
Source: Harmonizome dataset Carcinogenome Chemical Perturbation Carcinogenicity Signatures
Set type: small molecule perturbation
Association: gene-small molecule perturbation associations by differential expression of gene following small molecule perturbation
Measurement: gene expression by L1000 assay

Increased expression (43):
DDIT4, EGR1, ANO1, MYC, CLPX, ADRB2, INPP4B, TRIB3, HYOU1, PCK2, AARS1, HERC6, MTHFD2, FCHO1, DUSP6, IER3, KDM3A, SQSTM1, LOC128125814, TRIB1, MYLK, GFOD1, CYCS, CEMIP2, TERT,
MAP7, MNT, LPAR2, RELB, NPDC1, HDGFL3, CDKN1B, GOLT1B, FOSL1, ID2, DIPK1A, IKBKE, ICAM1, TCFL5, NUP133, TIPARP, SCFD1, FOXJ3

Decreased expression (38):
- CDC20 (cell division cycle 20)
- FASTKD5 (FASTK mitochondrial RNA regulator 5)
- RPIA (ribose 5-phosphate isomerase A)
- GRWD1 (glutamate rich WD repeat containing 1)
- NGRN (neugrin, neurite outgrowth associated)
- SLC25A13 (solute carrier family 25 member 13)
- HACD3 (3-hydroxyacyl-CoA dehydratase 3)
- LAP3 (leucine aminopeptidase 3)
- CCNB1 (cyclin B1)
- PCNA (proliferating cell nuclear antigen)
- DERA (deoxyribose-phosphate aldolase)
- CCNB2 (cyclin B2)
- PSRC1 (proline and serine rich coiled-coil 1)
- HMGCS1 (3-hydroxy-3-methylglutaryl-CoA synthase 1)
- HAT1 (histone acetyltransferase 1)
- ST6GALNAC2 (ST6 N-acetylgalactosaminide alpha-2,6-sialyltransferase 2)
- IARS2 (isoleucyl-tRNA synthetase 2, mitochondrial)
- CNDP2 (carnosine dipeptidase 2)
- HSD17B11 (hydroxysteroid 17-beta dehydrogenase 11)
- DCK (deoxycytidine kinase)
- GNAS (GNAS complex locus)
- OXA1L (OXA1L mitochondrial inner membrane insertase)
- ITGAE (integrin subunit alpha E)
- CSK (C-terminal Src kinase)
- CASP7 (caspase 7)
- B4GAT1 (beta-1,4-glucuronyltransferase 1)
- CAB39 (calcium binding protein 39)
- PGAM4 (phosphoglycerate mutase family member 4)
- PRPF4 (pre-mRNA splicing tri-snRNP complex factor PRPF4)
- THAP11 (THAP domain containing 11)
- TRIP13 (thyroid hormone receptor interactor 13)
- ZMIZ1 (zinc finger MIZ-type containing 1)
- HSPA8 (heat shock protein family A (Hsp70) member 8)
- HMG20B (high mobility group 20B)
- HMGA2 (high mobility group AT-hook 2)
- IDI1 (isopentenyl-diphosphate delta isomerase 1)
- YTHDF1 (YTH N6-methyladenosine RNA binding protein F1)
- ICAM3 (intercellular adhesion molecule 3)

Gene set: CRCGN014_HEPG2_3H:O19
phenyl-b-naphthylamine 39.8 um perturbation at 3 h in HEPG2 (Carcinogenome)
